GNRH1
Homo sapiens, Harmonizome dataset LINCS L1000 CMAP CRISPR Knockout Consensus Signatures

gonadotropin-releasing hormone 1 (luteinizing-releasing hormone). The protein encoded by this gene is secreted and then cleaved to form the 10 aa luteinizing hormone-releasing hormone (LHRH, also known as gonadoliberin-1), and prolactin release-inhibiting factor (also known as GnRH-associated peptide 1). LHRH stimulates the release of luteinizing and follicle stimulating hormones, which are important for reproduction. Mutation in this gene are associated with hypogonadotropic hypogonadism. Alternatively spliced transcript variants have been described for this gene. [provided by RefSeq, Jul 2012] (NCBI Entrez Gene Database, 2796)

Link: https://ncbi.nlm.nih.gov/gene/2796
Set type: gene perturbation
Association: gene-gene associations by differential expression of gene A following perturbation of gene B
Measurement: gene expression by L1000 assay

Increased expression (249):
A2M, CHP1, NIBAN1, AFP, APOD, APOB, PEG10, SYNM, GRB7, IGF2BP3, HSPA1A, PLXNA1, L1CAM, COL15A1, FN1, GPNMB, COL6A2, SRPX, TFPI2, ZBTB16, AKR1C2, ACTG2, EPS8, PCOLCE2, SLC7A5,
TM4SF1, AKR1C1, SPINK1, DES, TIMP1, SGCE, PLXNB2, TGFBI, COL6A3, PFN2, TMEM158, E2F2, TPSAB1, MAOB, FGG, FASN, AMDHD2, GPC3, ZFP36L1, BIK, CAV1, MRPS2, PPP1R13B, LUM, MUC16,
APOA1, ISG15, BCAP31, SMTN, AGR2, KRT19, SORBS1, EXT1, IGSF3, GNA11, AHSG, PAEP, TMX4, APOC3, YTHDF1, SPRY2, C3, RFTN1, CTSK, COL6A1, APOA2, MAOA, NVL, NID1, PTPRK,
COL9A2, SPRY1, GEM, NFE2L2, RIPK4, STC1, PLCB1, RBPMS, GABRP, ASNS, PMP22, FBLN1, ACKR1, CAV2, FABP6, MAP4K4, JCHAIN, COL1A2, YBX3, RGL1, SNAI2, F3, TRIB3, PRSS8, APOBEC3B,
LGALS3, RTN1, PKM, SPINT1, G6PD, ARPP19, PACSIN2, SPRED2, NXN, MSMB, CRELD2, SPOCK1, ORC1, APOH, LAMA5, GABRE, FAM50A, DEPP1, EIF3B, MOK, MUC5B, CNN1, AZGP1, SLC26A3, SST,
NAV2, TACC2, MEIS2, GREB1, LMNA, MDK, AMIGO2, DEFA5, SNRPB, CX3CL1, NBL1, MYH11, CHAC1, ID3, LGALS3BP, PPIC, ARHGAP29, MLPH, RAP2A, LAMC1, SPON2, KRT17, EFNB2, KCNMA1, KRT14,
NPY, LGALS1, CLTB, DYNLL1, PDZRN3, POSTN, XCL1, SLC35F2, RPN2, ABCC4, FLNC, GDF15, SRM, TCL1A, AKAP8L, PDLIM4, COCH, GPRC5A, CPSF4, EOLA2, ZNF217, THOC5, EOLA1, IER5, MX1,
MLF2, MAD1L1, GSDME, PTK2, VGLL4, HSPB8, LAMB1, ATF4, FKBP4, NSFL1C, MAGOHB, HMG20B, ADRM1, HSD17B2, CHRDL1, SH3TC1, SERPINF1, RPL10, PTN, DPT, KLHL21, AOC3, PPARG, TWF1, PFDN2,
NACC2, WWTR1, COMT, PYGB, SLC6A8, VWF, CDKN2A, TRIM29, ETV5, PEA15, CKM, MAGED1, HIC2, PHB2, ASCC2, SLC22A3, FABP1, CYB5R3, ANGPTL2, GPX3, HCRT, ITGA3, CHMP4A, PENK, DNMBP,
SLC38A1, IGFBP1, ASS1, MAGEA3, SMG7, PI4KA, VASP, IFIT1, RBCK1, CAPN15, COL3A1, MPRIP, BID, DHDDS, FBLN2, LDB3, CD9, SELE, HGS, CYP4B1, BAG3, CELSR1, ACP3, CD40

Decreased expression (249):
S100A8, NUSAP1, LYZ, GATM, B3GNT2, S100A9, CTSS, GCH1, TMEM45A, MAP7, COL11A1, IMPA2, SELENOP, LXN, ASCL1, BBOX1, PCLAF, SPRR1B, ATP6V1B2, OPHN1, SERPINB9, SELL, S100A12, INHBA, SIRT3,
PAK1, KRCC1, F2R, AIF1, RETREG1, TADA2A, MNDA, ASH2L, KIF2C, CD300A, PLPBP, GCA, YIPF5, EIF5, ALCAM, SCAMP1, CFI, FCER1G, SLC16A1, FYB1, SCD5, RGCC, HOXC6, CYTIP, ME2,
RMND1, RIDA, SULF1, SEL1L3, MINDY1, FABP7, CEACAM5, GLIPR1, TMEM176B, SLC27A2, MCL1, DCPH1, TSPAN31, NPR3, CRK, SPRR3, RBBP4, IFI30, GLUL, ZNF264, PTPRN2, CERS6, DDHD2, AMACR, EXOC5,
CXCL14, HBB, KCNJ15, DIXDC1, SEMA4D, VCAN, S100A7, ABHD4, PPBP, ERO1A, SORL1, OLR1, PRR5L, SDC1, CLU, GAB2, SPRR1A, LTA4H, NMRK1, SLC35A5, PLSCR4, GNAQ, ITFG1, UGT2B28, PHACTR2,
SERPINB1, UBXN7, SERPINB4, RAB32, DAPK1, VPS28, CLNS1A, ZMYND11, TP53, TRAM1, CRLF3, ECHDC3, TCN1, LY86, CEACAM6, F13A1, DACH1, CD53, CLEC11A, ALAD, RAB11FIP1, CYP1A2, BMP6, CES1, LRRFIP1,
RASA4, PELI2, TNFSF13, PTGER4, HNMT, CHMP1B, ERLIN2, AHI1, HSD11B1, ALG8, USP14, CYP4F3, SPRR2B, AAMDC, ACAA2, BAZ2B, COL10A1, LZTFL1, AOX1, RHOB, NHERF1, TAF9B, PUF60, IKZF1, GUSBP3,
NDUFAF1, MAPRE2, ELL2, FLT3, LYN, EFHD1, ITGBL1, RHOA, PRKCQ, ID4, ZNF195, RASGRP1, H2BC5, MPO, FCN1, SLC1A1, CXCL2, XRCC5, HCK, CANX, ITGB2, ACKR3, PCYOX1, CRTAP, AKAP7,
CSPG5, AKIRIN1, QDPR, PRKACB, ETNPPL, TYROBP, GPR37, TOX, SLC31A2, ACSM5, CYP4A11, BIN2, KDSR, TNFAIP8, CAPRIN1, SPTLC1, ABHD17B, HOPX, ETS1, CHSY1, F5, PTBP3, TBC1D4, CTSZ, RESF1,
CD2, NDFIP1, CDCA4, CKS2, KDM5D, MARCO, GMCL1, TNF, CPVL, SH3YL1, DNAJB9, NUDT21, CARD8, EXPH5, TXNDC9, LAIR1, NPIPB3, FBXL5, MIS12, SLC25A37, MTMR11, FRS2, ATP5PD, CEBPA, GPSM3,
MAN2A1, CYLD, MCOLN1, SHTN1, ANOS1, CARHSP1, F2RL1, RRM1, MTARC2, IL10RB, GPSM2, DCK, CYBB, XPO7, ITGAL, CFLAR, CELF2, BHMT, ITM2C, ABHD18, NUBPL, CD55, KLF7, CCP110
